Gene set: GSE110676_0_v_4_mef2b_mouse
Species: Mus musculus (genes given as human orthologs)
Database: Harmonizome dataset RummaGEO Gene Perturbation Signatures
Description: gc bcells wt spleen /variation mef2b+/+ cg1cre/+ germinal center b cells vs gc bcells ko d83v spleen /variation mef2bd83vstop/fl cg1cre/+ germinal center b cells (RummaGEO, )
Study: GSE110676
Link: https://rummageo.com/term-search?q=GSE110676
Set type: gene perturbation
Association: gene-gene perturbation associations by differential expression of genes across RNA-seq samples from NCBI GEO
Measurement: gene expression by RNA-seq

Increased expression (39):
- C2orf92 (chromosome 2 open reading frame 92)
- CAPN2 (calpain 2)
- CCDC175 (coiled-coil domain containing 175)
- CFP (complement factor properdin)
- CKB (creatine kinase B)
- COL11A1 (collagen type XI alpha 1 chain)
- COL4A5 (collagen type IV alpha 5 chain)
- CYB561A3 (cytochrome b561 family member A3)
- FAM234B (family with sequence similarity 234 member B)
- GPR65 (G protein-coupled receptor 65)
- HIP1 (huntingtin interacting protein 1)
- HIVEP3 (HIVEP zinc finger 3)
- IFI30 (IFI30 lysosomal thiol reductase)
- IFNGR2 (interferon gamma receptor 2)
- IL5RA (interleukin 5 receptor subunit alpha)
- KHDRBS3 (KH RNA binding domain containing, signal transduction associated 3)
- LMO2 (LIM domain only 2)
- LOXHD1 (lipoxygenase homology PLAT domains 1)
- LRRK2 (leucine rich repeat kinase 2)
- LYPD1 (LY6/PLAUR domain containing 1)
- MYO1F (myosin IF)
- NTN1 (netrin 1)
- NXPH4 (neurexophilin 4)
- PARP8 (poly(ADP-ribose) polymerase family member 8)
- PLBD1 (phospholipase B domain containing 1)
- PRKCZ (protein kinase C zeta)
- PTMS (parathymosin)
- RPL35 (ribosomal protein L35)
- RPL36A (ribosomal protein L36a)
- RPS17 (ribosomal protein S17)
- S100A11 (S100 calcium binding protein A11)
- SEMA4B (semaphorin 4B)
- SNN (stannin)
- ST3GAL5 (ST3 beta-galactoside alpha-2,3-sialyltransferase 5)
- ST8SIA6 (ST8 alpha-N-acetyl-neuraminide alpha-2,8-sialyltransferase 6)
- TLE3 (TLE family member 3, transcriptional corepressor)
- TMEM161A (transmembrane protein 161A)
- TNFRSF13C (TNF receptor superfamily member 13C)
- ZFHX4 (zinc finger homeobox 4)

Decreased expression (28):
CA13, CNST, CRYZ, EEPD1, EHD3, GCNT3, HPGDS, HPSE, HS3ST2, HSD17B14, JCHAIN, KCNJ15, LHFPL4, MUCL3, NGFR, PFN2, RAP1GAP2, SARAF, SESN1, SH3RF3, SLC39A11, SLC41A1, SLC41A2, SPDYA, STUM,
TSC1, VPS8, ZNF839
